Organism: Homo sapiens
Source: Enrichr library LINCS L1000 Chem Pert
Set type: genes differentially expressed after treatment with a drug or compound
Resource: https://clue.io/

Up-regulated or higher (25):
CCL5, DSG2, ZNF91, BMP15, ARID1A, BNIP3, DCTN5, CD300A, CCDC144A, BABAM2, RPL31, CPNE6, PLS1, PTPRC, ASPH, DPY19L2P2, BLK, ZNF862, ACOX3, CDO1, KLF3-AS1, GNAQ, AMT, C5, EHMT1

Down-regulated or lower (44):
HUS1, DUSP4, FUT9, TM4SF1, IDH1, AKAP13, ITGA2B, KRT31, KIAA0513, CD24, GULP1, FAM53B, DPF2, TMEM94, NRCAM, EIF3G, GOLGB1, TCF12, DCSTAMP, IL12A, SYNRG, SLC19A4P, DMAC2L, WDR83OS, ACAA2,
ASAP3, INF2, IDH2, KIAA0509, ANK2, CHRNA5, ARID3B, IFRD1, DLEC1, CCDC40, TAF6, ATP2A3, ACSBG1, ERBB3, NRTN, NTRK2, RNMT, OPLAH, REEP4

Gene list: CPC009 VCAP 6H-BRD-K55216615-10.0
